Organism: Homo sapiens
Source: Harmonizome dataset LINCS L1000 CMAP Chemical Perturbation Consensus Signatures
Set type: small molecule perturbation
Association: gene-small molecule associations by differential expression of gene following small molecule perturbation
Measurement: gene expression by L1000 assay

Increased expression (255):
SOSTDC1 HIVEP3 AHDC1 MYL1 DPF3 KREMEN2 EPCIP POLR2L MED9 ECE2 NXPH4 TXN2 KCNN3 SNTA1 SRPK3 RGS19 SNRNP25 GALR3 GABRB1 CAMK2B PPP2R5D BLM DDX49 CA7 MYL4
ADTRP CEBPA GAL HLA-DOA ATOH1 DSCR4 STAB2 PRDM12 CSF1R ADAMTS12 COX8A SULT4A1 HOXA4 WAS MT3 SLC9A1 CSTF2 FCER1G ATP1B2 HEXIM1 MVB12B REEP2 PPP6R3 ACHE ELOA
MGAT4A PRAMEF10 NPAP1 OGFR AGRP GID8 PDK2 CCNK SRRD SZRD1 ATP5F1B ALDH2 WRAP53 TPD52L2 RETN RPS28 CTSG SLC1A1 PSMA7 APOC2 POLR2C FAU ITM2C ATP6V0C MAGEB2
ANGPT4 ZC4H2 CREG1 YTHDF1 CORO1B DBP KIRREL1 OTUB1 GTF3C4 APOE MAP2K3 PRPF6 SOD1 CA5A SPRING1 NOSIP GCK CAPZB CLTCL1 XPNPEP3 MAP7D3 CTSW ZNF335 IGSF1 SPHK1
FAM120C TEF PCNT COX6A1 CCNT1 HIF3A NTNG1 SHROOM2 CD33 TYW1 RNASE3 RAB4B TYROBP SGTA CALB2 MYOG CENPA RITA1 SYNCRIP TOR1B NTAN1 NHERF1 ABHD17A MTMR14 DHTKD1
MAPK1 TREM2 ARMC7 GSK3A ACTG2 INPP5K NUDT7 SSX2IP NDUFB8 BMP8A ACTR5 PEBP1 GDF9 PTCH2 FOXL1 CACNG1 POU3F2 ISG15 MYO1C GNAI2 IPPK UBAC1 APLP1 EIF3I CRKL
CNGA3 CHST10 SHQ1 SYP RAB5C NCAPH C19orf53 CCDC15 TEX15 HAUS5 ART1 FAM90A1 KCNQ3 CNR2 ZNF507 CDK5 PRLR MKI67 MYL9 PAX3 ATXN7L3B HCRT ERCC6L H1-3 MIS18A
PRPS1 TUFM MAPK10 NMB KCNE1 POLB NKRF GRIN2C APBB1 ARL3 NECAP2 ORC3 ATF6 STARD8 NOCT AGO3 ARHGEF4 BEST2 TEX13B SCNM1 TGFB1 APOC1 UGT2A3 FLAD1 PKMYT1
USP13 FGF14 KCNH2 HHEX HMGXB3 MTMR12 ZNF394 RFC2 TSPAN7 TIMP2 HMGA2 MT1G SNAP29 AHCYL2 ACOT7 DLK1 GRIK5 VASH1 KRT20 ATP4A XKR8 MYBPH BLVRB ACSBG1 SENP5
REG1A SDHAF1 S100B ADAMTS13 DLX2 ARPC5L SNAI1 SLC2A4RG ATP13A2 UNC5B KIF20A ACE MNX1 TIMM10 CCDC88A IL1RAPL2 USP18 NUBP2 NEU3 FYB1 PLPBP RAMP1 CRHR1 HTR6 GUK1
ZNHIT1 CYBRD1 ARVCF KSR1 RSPH14

Decreased expression (230):
RBM6, CTCF, BAZ2B, NUCKS1, C1orf56, AMIGO2, SEMA3C, DAPP1, IBTK, NCBP3, SETDB1, C14orf93, RMND5B, GSDME, PGGHG, VGLL3, HMGN4, E2F3, IRF4, SLC24A1, PLXNB1, KATNBL1, GNPDA1, SPG11, CLASRP,
MAP4K5, VCPKMT, MUC1, OGFOD3, RBM5, SOS2, SEH1L, HNRNPH3, SLAMF7, NEAT1, PRND, PTGIS, EOGT, ZNF266, SRRM2, FNBP4, FAM149B1, KHNYN, ZNF236, ALG13, WSB1, ARFIP1, BBIP1, HNRNPDL, SLC30A9,
SP2, TRIM22, TMEM33, ZNF768, RTRAF, PLCB1, S100A2, NKTR, MUC16, PRKD1, HMGXB4, NUCB2, LCMT2, DUSP4, CDK5RAP3, SUPT7L, POLI, MGAT2, TTC9, PADI3, TAOK1, RHOQ, TECPR2, ZNF135, CYREN,
SMAD2, IL20RA, TNFRSF14, SPTLC3, CLCC1, WDR6, CETN3, AVEN, LPGAT1, ZKSCAN7, PSG1, PTBP2, DMC1, PKD2, PDE1A, IVNS1ABP, ZNF587, FBXL5, NAB1, PLEKHS1, ARID5B, ZNF33B, SNAI2, OARD1, GPR161,
GPSM2, F7, SLC7A11, LIG3, NEMF, IL15, CFB, SCNN1A, WARS2, SRR, ABCA5, SECISBP2, MAN2C1, CBR4, PDXK, HNRNPA3, CDC42EP3, ZNF337, BHLHE41, NOAZFP, SLC34A2, RASAL2, AMOTL2, BTG2, PRDM5,
ZNF701, TIA1, GTF2H4, TSC22D1, IRS1, CASP8, GTPBP2, VPS13C, STAT5A, FBXW12, FOLH1B, TP53BP1, TRMT1L, TMBIM4, ESF1, TMEM50A, EMSY, RAB28, ITGB8, SMARCA4, BICC1, TNIP3, SUCLA2, CEP192, FHIP2B,
CTBP1, RABGGTA, USP3, TOPBP1, BICD1, SOX4, ADGRG2, TINF2, NAMPT, MMP19, PCNX1, TMOD2, DUT, PCK2, CAPZA1, RBBP8, MIA3, GATAD1, API5, MLPH, SCAF8, TASP1, TSBP1, IGF1R, CCDC91,
ANP32B, LRP12, MYO10, ZNF350, MANSC1, PHLDA1, HMGCL, ATF1, PEX5L, DENND4B, ZNF208, FMNL1, TTC19, ZNF623, OR1E1, PODNL1, MAP9, CHD3, ENTPD3, NOTCH2NLA, C1GALT1C1, TNFRSF9, ZNF415, ZNF629, RFX3,
ZSCAN16, MFAP5, SUPT20H, RUFY1, REV1, KRABD4, ABCC10, TRIP10, DNAJC17, AP1G2, RAB2A, STXBP5L, IL13, BRD7, GRAMD2B, TARS1, ATXN1, SUGP2, RGL2, TAX1BP3, TRAPPC2, KRT14, SGSM2, WWP1, DKK4,
TCP11L1, R3HDM2, PLEKHA6, TMEM212, ENTPD4

Gene set: BRD-K85234739
